Organism: Homo sapiens
Source: Harmonizome dataset LINCS L1000 CMAP Signatures of Differentially Expressed Genes for Small Molecules
Set type: small molecule perturbation
Association: gene-small molecule associations by differential expression of gene following small molecule perturbation
Measurement: gene expression by L1000 assay

Increased expression (35):
- 1060P11.3
- ACTG2 (actin gamma 2, smooth muscle)
- AZGP1 (alpha-2-glycoprotein 1, zinc-binding)
- CCND2 (cyclin D2)
- CD52 (CD52 molecule)
- CES1 (carboxylesterase 1)
- EIF5A (eukaryotic translation initiation factor 5A)
- EXT1 (exostosin glycosyltransferase 1)
- FCN1 (ficolin 1)
- FILIP1L (filamin A interacting protein 1 like)
- FXYD5 (FXYD domain containing ion transport regulator 5)
- GNA15 (G protein subunit alpha 15)
- GNLY (granulysin)
- GUCY1A1 (guanylate cyclase 1 soluble subunit alpha 1)
- IFNAR1 (interferon alpha and beta receptor subunit 1)
- IQGAP1 (IQ motif containing GTPase activating protein 1)
- LPAR6 (lysophosphatidic acid receptor 6)
- MEIS2 (Meis homeobox 2)
- MYO1F (myosin IF)
- PBX3 (PBX homeobox 3)
- PECAM1 (platelet and endothelial cell adhesion molecule 1)
- PTGIS (prostaglandin I2 synthase)
- PTPRO (protein tyrosine phosphatase receptor type O)
- PYCARD (PYD and CARD domain containing)
- S100A8 (S100 calcium binding protein A8)
- SERPINA3 (serpin family A member 3)
- SFRP1 (secreted frizzled related protein 1)
- SHB (SH2 domain containing adaptor protein B)
- SLC7A7 (solute carrier family 7 member 7)
- STK10 (serine/threonine kinase 10)
- STON1 (stonin 1)
- TCEAL2 (transcription elongation factor A like 2)
- TESK1 (testis associated actin remodelling kinase 1)
- TKTL1 (transketolase like 1)
- TXNIP (thioredoxin interacting protein)

Decreased expression (37):
ADAMTS1, AGR2, ALCAM, AQP3, CDH2, CEACAM5, CKB, CMAHP, CRIP1, CSGALNACT1, CXCL8, DLC1, F3, GALNT1, GSN, HMGN3, MALL, MARCKS, MT1M, NPY, PEBP1, PKM, PLAT, PMP22, RPL27A,
RPL37A, RPS11, SFN, SLC27A2, SLC39A4, SLC39A8, SPATA20, SRC, TCTA, TENT5A, TM4SF1, YWHAB

Gene set: BRD-A16700644_ISOXSUPRINE HYDROCHLORIDE_A549_24.0_h_10.0_um
